# CPC019 VCAP 6H-BRD-K91145395-10.0

Organism: Homo sapiens
Source: Enrichr library LINCS L1000 Chem Pert
Set type: genes differentially expressed after treatment with a drug or compound
Resource: https://clue.io/

Up-regulated or higher (50):
- CAV1 (caveolin 1)
- AKR1C3 (aldo-keto reductase family 1 member C3)
- INPP1 (inositol polyphosphate-1-phosphatase)
- APBB2 (amyloid beta precursor protein binding family B member 2)
- BZW1 (basic leucine zipper and W2 domains 1)
- FOXD2 (forkhead box D2)
- CCL5 (C-C motif chemokine ligand 5)
- CMPK1 (cytidine/uridine monophosphate kinase 1)
- LOXL3 (lysyl oxidase like 3)
- ABHD2 (abhydrolase domain containing 2, acylglycerol lipase)
- BCL7A (BAF chromatin remodeling complex subunit BCL7A)
- FMO2 (flavin containing dimethylaniline monoxygenase 2)
- EHD1 (EH domain containing 1)
- IQGAP1 (IQ motif containing GTPase activating protein 1)
- SEC22B (SEC22 homolog B, vesicle trafficking protein)
- CDC25B (cell division cycle 25B)
- HCG4B (HLA complex group 4B)
- AKT1 (AKT serine/threonine kinase 1)
- CHL1 (cell adhesion molecule L1 like)
- HGFAC (HGF activator)
- SOX11 (SRY-box transcription factor 11)
- STXBP1 (syntaxin binding protein 1)
- POP4 (POP4 ribonuclease P/MRP subunit)
- PKLR (pyruvate kinase L/R)
- NFKBIA (NFKB inhibitor alpha)
- GJD2 (gap junction protein delta 2)
- ACTB (actin beta)
- CPNE3 (copine 3)
- REX1BD (required for excision 1-B domain containing)
- VGLL4 (vestigial like family member 4)
- WSB2 (WD repeat and SOCS box containing 2)
- HEMK1 (HemK methyltransferase 1, mitochondrial release factors N(5)-glutamine)
- LLPH (LLP homolog, long-term synaptic facilitation factor)
- ALDH18A1 (aldehyde dehydrogenase 18 family member A1)
- ALDH6A1 (aldehyde dehydrogenase 6 family member A1)
- CGREF1 (cell growth regulator with EF-hand domain 1)
- ART1 (ADP-ribosyltransferase 1)
- EHMT1 (euchromatic histone lysine methyltransferase 1)
- CEACAM1 (CEA cell adhesion molecule 1)
- GTSE1 (G2 and S-phase expressed 1)
- XBP1 (X-box binding protein 1)
- SYK (spleen associated tyrosine kinase)
- ATP5F1D (ATP synthase F1 subunit delta)
- DPT (dermatopontin)
- ARL4A (ARF like GTPase 4A)
- BCR (BCR activator of RhoGEF and GTPase)
- PYY (peptide YY)
- WNT7A (Wnt family member 7A)
- SKIC2 (SKI2 subunit of superkiller complex)
- LAMA3 (laminin subunit alpha 3)

Down-regulated or lower (34):
- COX7B (cytochrome c oxidase subunit 7B)
- P2RY2 (purinergic receptor P2Y2)
- LAMB4 (laminin subunit beta 4)
- MAP4K5 (mitogen-activated protein kinase kinase kinase kinase 5)
- CDKN2A (cyclin dependent kinase inhibitor 2A)
- COPZ1 (coat protein complex I subunit zeta 1)
- SNHG20 (small nucleolar RNA host gene 20)
- PPP1R9A (protein phosphatase 1 regulatory subunit 9A)
- HAVCR1 (hepatitis A virus cellular receptor 1)
- BEX4 (brain expressed X-linked 4)
- ZNF862 (zinc finger protein 862)
- NR4A3 (nuclear receptor subfamily 4 group A member 3)
- GJB3 (gap junction protein beta 3)
- NOX1 (NADPH oxidase 1)
- COCH (cochlin)
- COX7A2 (cytochrome c oxidase subunit 7A2)
- L1CAM (L1 cell adhesion molecule)
- TBC1D1 (TBC1 domain family member 1)
- TBX10 (T-box transcription factor 10)
- PIGF (phosphatidylinositol glycan anchor biosynthesis class F)
- TMT1A (thiol methyltransferase 1A)
- CPOX (coproporphyrinogen oxidase)
- ADCYAP1 (adenylate cyclase activating polypeptide 1)
- BICD2 (BICD cargo adaptor 2)
- DTNA (dystrobrevin alpha)
- IDH3A (isocitrate dehydrogenase (NAD(+)) 3 catalytic subunit alpha)
- RNH1 (ribonuclease/angiogenin inhibitor 1)
- BATF (basic leucine zipper ATF-like transcription factor)
- CD40 (CD40 molecule)
- ABL1 (ABL proto-oncogene 1, non-receptor tyrosine kinase)
- TP53BP1 (tumor protein p53 binding protein 1)
- ID4 (inhibitor of DNA binding 4)
- PNOC (prepronociceptin)
- GNG5 (G protein subunit gamma 5)
